Genes Changed In Cerebellum Of 5 Week Old Atxn1[154Q/2Q] Vs WT GSE122099
Mus musculus, Enrichr library HDSigDB Mouse 2021

Study: GSE122099
Set type: gene signatures collected for Huntington's disease research
Resource: https://www.hdinhd.org/

Genes (34):
- Mdfi (MyoD family inhibitor)
- Necab1 (N-terminal EF-hand calcium binding protein 1)
- Snca (synuclein, alpha)
- Crhr1 (corticotropin releasing hormone receptor 1)
- Sema7a (sema domain, immunoglobulin domain (Ig), and GPI membrane anchor, (semaphorin) 7A)
- Fam107b (family with sequence similarity 107, member B)
- Gabbr2 (gamma-aminobutyric acid type B receptor subunit 2)
- Clstn2 (calsyntenin 2)
- Daam2 (dishevelled associated activator of morphogenesis 2)
- Dusp5 (dual specificity phosphatase 5)
- Nab2 (Ngfi-A binding protein 2)
- Slc44a5 (solute carrier family 44, member 5)
- Ccdc63 (coiled-coil domain containing 63)
- Opn3 (opsin 3)
- Plcb3 (phospholipase C, beta 3)
- Kcnc3 (potassium voltage gated channel, Shaw-related subfamily, member 3)
- Rgs8 (regulator of G-protein signaling 8)
- Aqp6 (aquaporin 6)
- Chrnb4 (cholinergic receptor, nicotinic, beta polypeptide 4)
- Stap2 (signal transducing adaptor family member 2)
- Fbxl22 (F-box and leucine-rich repeat protein 22)
- Grm4 (glutamate receptor, metabotropic 4)
- Mmp17 (matrix metallopeptidase 17)
- Synpr (synaptoporin)
- Igfbp5 (insulin-like growth factor binding protein 5)
- Trabd2b (TraB domain containing 2B)
- Rhobtb2 (Rho-related BTB domain containing 2)
- Atoh7 (atonal bHLH transcription factor 7)
- Plk5 (polo like kinase 5)
- Col18a1 (collagen, type XVIII, alpha 1)
- Kcnh3 (potassium voltage-gated channel, subfamily H (eag-related), member 3)
- Marcks (myristoylated alanine rich protein kinase C substrate)
- Dusp1 (dual specificity phosphatase 1)
- Gcnt1 (glucosaminyl (N-acetyl) transferase 1, core 2)
